Organism: Mus musculus
Source: Enrichr library RNAseq Automatic GEO Signatures Mouse
Set type: genes differentially expressed between conditions of a GEO RNA-seq study

Up-regulated or higher (250):
4930486L24Rik, Abtb3, Ackr3, Acsbg1, Actn1, Adam12, Adarb1, Add2, Adgra1, Adss1, Aif1l, Ak1, Angptl2, Aox1, Apbb2, Arap3, Arhgef19, Arid3a, Bnc1, Ass1, Axin2, Bhlhe40, Bmp1, Camkk2, Capg,
Castor1, Cav1, Ccbe1, Ccn2, Ccn4, Ccn5, Ccnd1, Cd276, Cd40, Cdk14, Cdk5r2, Cemip, Chrna1, Chst11, Chst8, Chsy1, Cldn4, Cnn2, Cnn3, Cnnm4, Col12a1, Col1a1, Col5a1, Col5a3, Col6a1,
Col7a1, Cpe, Creb3l1, Crispld2, Crlf1, Crocc2, Cryab, Csgalnact1, Ctla2a, Ctla2b, Ctsw, Cttnbp2nl, Ctxnd1, D630003M21Rik, Dcbld2, Dipk1a, Dlc1, Dusp5, Dyrk3, Edn1, Eeig2, Elmod1, Eml1, Eno3, Epb41l2,
Ext1, F2r, Fbln2, Fbxo32, Fgd3, Fgd6, Fgfr1, Fhod3, Fkbp5, Fkbp7, Foxf2, Frmd6, Fst, Fxyd5, Fzd1, Gadd45a, Gadd45g, Gas1, Gdpd5, Gja1, Gjb3, Gjb4, Glce, Gldc, Gli3,
Gm18561, Gm4294, Gpbar1, Gpc1, Gsn, Hk2, Hmga2, Hycc1, Igfbp4, Igfbp7, Igha, Iglon5, Il11, Il18rap, Inhbb, Insyn1, Itga5, Itgb1, Itgb3, Ivl, Jag1, Kctd11, Kctd5, Khdrbs3, Kif26b,
Klhl30, Lce1f, Lce1g, Lce1h, Ldlrad4, Lfng, Lgr6, Lhfpl2, Lif, Lmcd1, Loxl2, Lrrc32, Lrrc8c, Lrrk1, Ltbp1, Ltbp2, Mab21l4, Map3k20, Mast4, Mcpt8, Megf10, Mmp10, Mmp9, Msn, Nat8l,
Ncam1, Neurl1a, Nhsl1, Notch4, Nrep, Nrp2, Nsmce3, Nt5e, Nupr1, Olfm2, Olfml2b, Onecut3, Pcdh18, Pcdh7, Pcolce2, Pcyt1b, Pdgfa, Pdgfb, Pdgfrb, Pdlim7, Pim1, Pitpnc1, Pitpnm3, Pkhd1, Pkp1,
Pla2g4a, Plaat3, Pls3, Plxna4, Pmepa1, Ppp1r13l, Prss22, Prss23, Prss46, Pstpip1, Ptprn, Pmp22, Rab11fip5, Ramp1, Rasl12, Rdh10, Relt, Ret, Rflnb, Rhoq, Rnf19b, Rufy4, Runx1, Samd4, Sat1,
Scn5a, Scx, Sdc3, Serinc2, Serpine1, Sh3bgrl2, Sh3bp2, Sh3kbp1, Shroom4, Siglecg, Slc20a1, Slc35e4, Slc4a8, Slco4a1, Sned1, Sorcs2, Sphk1, Spn, Spsb1, Srgap3, Srpx2, Stab1, Stx1a, Tagln, Tbc1d1,
Tenm4, Tesc, Thbs1, Tiam2, Timp1, Tmem151b, Tmsb4x, Tnk2, Tnnt2, Tpbg, Trabd2b, Trbc1, Tspan18, Tubb6, Ube2f, Unc13a, Usp43, Uts2b, Vash1, Vegfc, Vgll3, Wnt1, Wnt7b, Wnt9a, Zeb1

Down-regulated or lower (250):
Abca1, Abca8b, Abcc2, Abcc3, Abcc6, Ace2, Acnat1, Adamts15, Afm, Afp, Agmo, Agt, Akr1b7, Akr1c19, Alb, Albfm1, Aldh1a1, Aldh1a7, Aldh6a1, Aldob, Amdhd1, Amot, Angpt2, Anks4b, Anxa10,
Apcs, Apoa1, Apoc1, Apoc2, Aqp8, Arl4a, Arrb1, Atp7b, Baiap2l2, BC025446, Bdh1, C1s1, C1s2, C3, C4b, C4bp, C6, C9, Cacna1b, Calml4, Cpb2, Cat, Cbln3, Ccdc162, Ccl20,
Cd274, Cd59a, Cdhr2, Ces2g, Cfb, Cfh, Cfhr2, Cfi, Chchd10, Chi3l1, Clca3b, Clrn3, Cmtm8, Cpm, Crebl2, Crot, Cubn, Cxcl1, Cxcl5, Cybb, Cyp2c65, Cyp2c67, Cyp2c68, Cyp2c70, Cyp2d10,
Cyp3a13, Cyp3a16, Cyp4a12a, Cyp4a12b, Cystm1, Dab2, Dcdc2a, Depp1, Deptor, Dgat2, Dqx1, Dsg1c, Ehf, Elf3, Elmo3, Enpp5, Entpd5, Eps8l2, Erbb3, Exoc3l4, F5, Faah, Fabp2, Fbp2, Fga,
Fgb, Fgf1, Fgfr2, Fgfr3, Flrt3, Frmd4b, Gc, Gclc, Gcnt1, Ggt6, Gjb1, Gk, Gm14226, GM14548, Gm8893, Grtp1, Gsta3, Gsta4, Gsta5, Gstm1, Gstm7, Hal, Hpgds, Hps4, Hpx,
Hsd17b13, Hsd17b14, Hsd17b2, Idh1, Ifi27l2b, Ifit3b, Igfbp5, Impg2, Inmt, Ipcef1, Iqgap2, Itga1, Itih2, Ivns1abp, Keg1, Kif12, Kif5c, Klhl13, Kng2, Lamb2, Lcn2, Ldhd, Lgals2, Lgals4, Lgr4,
Llgl2, Man1a, Marveld2, Moxd1, Mreg, Muc1, Muc13, Muc4, Muc5b, Myh14, Mylk, Myo15b, Myo6, Nedd4l, Neurl3, Ngef, Nid2, Nostrin, Notch1, Onecut1, Pcp4l1, Pcx, Pdzk1ip1, Pik3c2g, Pipox,
Plcl2, Plcxd2, Plgrkt, Pls1, Ppp1r1b, Ppp2r2b, Prodh2, Prox1, Psat1, Pyroxd2, Pzp2, Rab17, Rasal1, Rdh7, Retreg1, Rhpn2, Rorc, Saa3, Selenbp1, Selenbp2, Serpina1a, Serpina1b, Serpina1c, Serpina1d, Serpina1e,
Serpina7, Serpinb1a, Serpind1, Serpinf2, Sgk3, Sh2d4a, Shroom3, Slc16a10, Slc16a12, Slc18a1, Slc26a11, Slc26a2, Slc3a1, Slc4a9, Slc67a1, Slco2a1, Soat2, Sord, Spp2, Sprr2a2, Sprr2a3, Sptssb, Stk32b, Sult1c2, Sult1d1,
Sytl2, Tfcp2l1, Tff3, Thbs3, Thsd4, Tmc5, Tmem236, Tmprss2, Lcp1, Tpk1, Trf, Ttc36, Ttr, Ubqln2, Ugt2b34, Ugt2b35, Ugt2b36, Vil1, Vnn1, Vnn3, Vsig1, Wnt4, Ypel2, Zan, Zfp704

Gene list: Nmumg Tgf-Beta 2Apb Treatments GSE98596 1
Study: GSE98596
